Silenced gene: OARD1
Species: Homo sapiens
Database: CM4AI KOLF21J CRISPRi Gene Perturbation Atlas, Harmonizome

Up-regulated genes (225):
PADI1, SLC7A13, SASH3, PTPRC, MFAP5, BMP3, CT55, NF2, IQCJ, ADAM21, NAGA, GPR151, NLRC5, SLC36A3, TLR10, HSD17B13, MLLT3, CD274, NDST4, IGFALS, MAB21L3, SLX1A, SAMD7, C8G, SPATA25,
C2CD4A, EXT1, ADGRG4, NME5, IRX5, KLHDC9, ZC3H6, PACSIN2, SMPDL3A, SNTN, KIF5A, DIPK1C, PECAM1, THEMIS, IL6, ZNF467, ABCG5, LOXL4, CXorf65, CDADC1, CA5A, LTB4R2, ABHD16B, MEAK7, AGO1,
NLRP10, ZNF526, CDHR5, CD180, ERVV-2, PCDHB10, TNS2, DYNAP, CCDC158, ERVH48-1, TAS2R43, BBX, ARMCX5, CEMP1, GBP5, PIGZ, VN1R1, SEL1L2, SP140, TTC22, LAPTM5, NCKAP1L, UBASH3B, ACSM1, DRC5,
THSD8, IGFBP5, VCX3B, CHAD, EIF3CL, CCDC159, ZCCHC2, CMKLR1, YTHDF3, CST1, FAM8A1, ABCC9, WFIKKN2, NKX2-6, PRTN3, NRN1, SLC26A1, PAX6, NUTM2A, SPATA31G1, GAGE10, CAPN10, ENTPD8, OR2L2, GPR21,
ZNF98, RNF7, PTH2, MLIP, CCDC187, GBP3, ITGBL1, SLC15A5, XCL1, GBP4, MATCAP2, CFAP157, PENK, OTOP2, PRAP1, OLIG1, PGBDF, ADAMTS18, CACNG1, CETP, KDR, FAM167A, CELA3B, CAPN9, PGA5,
NYAP2, EGR2, SPINK9, HEY1, SLITRK2, MZB1, ADSS2, MYH6, GKAP1, SDSL, SRP54, AIG1, LMX1A, AQP7, TAS2R19, PARS2, TGM6, JHY, NDUFA12, SLC5A6, PRDM12, PCDHA1, POU5F2, C11orf91, KCNA1,
SERPINA10, ZPLD1, FIBIN, RGCC, THPO, DUSP15, TBL1XR1, UBAP1, DYNC2I1, CCDC138, DPH3, CELA2A, ESPL1, PDF, LOC124903372, FBXO45, FAM133A, DENND5A, MEOX2, ACSBG2, PTDSS1, EFCAB12, STMND1, SYTL3, ISM2,
GSTT4, TTI1, ADAMTSL5, PERM1, ANO3, THBD, RAET1G, MDGA1, CDK20, SLC35G5, CHRM4, CIMIP7, TMEM221, DRP2, OAS3, RNF185, STAP1, CCDC9B, ERCC5, TRPM2, MIOX, UBA7, FGD2, CA2, NUDT18,
IL17REL, AQP4, HKDC1, H3-3B, SLC22A24, FATE1, C1QTNF2, PRR18, WNT16, NOG, ICAM4, DEPP1, DLK1, ICAM5, CXCL16, DHX33, MB, KCNE1, HLF, RASSF9, DCN, TAT, TMEM232, VKORC1, RP1
